# CB-07-WI76_1uM

Organism: Homo sapiens
Source: Harmonizome dataset NIBR DRUG-seq U2OS MoA Box Gene Expression Profiles
Set type: drug perturbation
Association: gene-drug perturbation associations by differential expression of gene following drug perturbation
Measurement: gene expression by RNA-seq

Dose=1uM, Pidotimod (Novartis, 65944)

Increased expression (1):
- CD300LB (CD300 molecule like family member b)

Decreased expression (1):
- ZNF655 (zinc finger protein 655)

Link: https://pubchem.ncbi.nlm.nih.gov/compound/65944
